BRD-K36055864_-666_A375_6.0_h_10.0_um
Homo sapiens, Harmonizome dataset LINCS L1000 CMAP Signatures of Differentially Expressed Genes for Small Molecules

Set type: small molecule perturbation
Association: gene-small molecule associations by differential expression of gene following small molecule perturbation
Measurement: gene expression by L1000 assay

Increased expression (87):
IRS1, GADD45A, ZBED2, HES1, RSL1D1, SCGB2A2, CD24, RGS2, F2RL1, TIPARP, TKTL1, PICALM, CCL2, ARID4B, CCL20, MS4A1, OGA, TNFRSF12A, H1-2, INHBB, JUN, H2BC12L, CCN1, H2BC4, H3C10,
H2BC12, JUNB, NR4A1, AREG, POLE3, ARHGAP29, BTG2, ISG15, H2BC6, H2BC9, EGR3, ATF3, BIRC3, TAF1D, PHLDA1, IER3, KDM5B, CCN2, TXNL4B, H1-0, CD9, 1060P11.3, NR4A2, SOX11, EFNA1,
H2AC6, DUSP1, SFRP1, EGR1, ICAM1, PRAME, COL11A1, IER2, TFPI2, TXNIP, NR4A3, SERPINB2, CHIC2, ID4, STAT1, CDK7, ETS1, PALLD, GEM, H4C8, FHL2, TUFT1, TNFAIP3, H2BC5, MYC,
THBS1, KLF10, AMIGO2, DUSP6, MAFF, MET, EGR2, GBP1, H2BC7, CEP57, ARMCX2, G0S2

Decreased expression (65):
AGTR1, AKR1B1, AKR1C1, AKR1C3, B3GNT1, BAG3, BTN3A2, C2CD5, C6orf62, CALM1, CCNG1, CDC25B, COMMD3, COPS7A, DAG1, DKK1, DNAJA1, DNAJB1, DPYSL2, DYNLL1, EEIG1, ENO2, ERBB3, ETV5, FSTL1,
GNPTAB, GSTP1, HMOX1, HSPA1A, HSPA2, HSPA6, HSPA8, HSPB8, ICMT, IDH1, KAZN, KEAP1, LBR, LPGAT1, MEGF9, METTL9, MGP, MKNK2, MLLT11, NDRG3, NR2F6, NUP62, PAM, PIR, PKM,
PODXL, PROM1, PRUNE2, PTPRN2, QPRT, RFX5, RPS11, SLC26A2, SLC7A11, SPOCK1, TMEM14A, TXN, TYMS, VGLL4, YWHAE
